L-152804
Homo sapiens, Enrichr library LINCS L1000 Chem Pert Consensus Sigs

Set type: genes differentially expressed after treatment with a drug or compound
Resource: https://maayanlab.cloud/sigcom-lincs/#/Download

Up-regulated or higher (245):
BPI CHD7 RAB11FIP1 RGCC LYPD3 LY6D KLF2 SPON1 DSP HMGB3 UCP2 ALDH1A2 BYSL BTN3A2 UPK1B KRT1 S100A7 PLK1 KIF3B YWHAE UCKL1 CBLL1 CHN1 SPRR3 SCGB2A1
CLASRP YTHDF1 CLCA2 BAZ1A LAMC2 NUP62 ZNF652 SERPINB4 PRDX2 PAK1 TMSB15A FADD AHSA1 ADA2 ABCG2 PLBD1 MCM4 S100A2 RCBTB2 CDKN1B PUF60 MAGEA3 SCGB2A2 CCDC86 SHROOM2
KRT16 HNRNPAB GPM6B DUSP2 S100A12 SUN1 SPAG6 ASCL1 CA2 SST SF3B4 FBXO11 NOLC1 TUBB4B POLG2 TLR4 ERAP2 RSL1D1 IRF1 GAS1 PHACTR4 LCP2 NOP56 JAG1 MARCKS
TERF1 BTBD3 HOXB2 GRWD1 EIF4A3 KIF23 SLC4A1 ANGPT2 CDK2AP1 NGRN KLK11 CSRP2 ADD3 PPRC1 KLHL21 LRRC37A3 GRB7 SORL1 THAP12 PI3 MYCL DBF4 F2RL1 CDC25A NID1
GPATCH8 TOX3 GABRP MAFB MAGEA6 MFGE8 EIF3F FOXC1 KLF10 CKAP4 CXCL8 GLDC SFN KLK10 SLC26A3 ALOX15 MAZ XK PROM1 HSPA8 PIK3C2B GBP2 CRISP3 SLPI EDN1
APOBEC3A TNFAIP2 HLTF ATP11B ANO1 PFN2 PLK2 PTPRZ1 FUS CCNF GLRX5 KCTD12 TSPAN12 TMOD1 E2F2 CCL4 RNF44 VPS51 EIF4A1 TFAP2C GPRC5B FTO AGAP1 TWNK MAGEA1
NES LRIG1 INAVA SNRPB ZYX SLC6A8 KIF5C LCK EPCAM CDCA4 EFHD1 DEFA4 SMAD3 OTULINL EREG MUC16 XCL1 NIP7 CLC UBE2S TACSTD2 HOXB7 SRI PLCXD1 CD14
ACTG2 DDX21 GIMAP4 PPFIA1 ARFGEF1 CCNJ MYLIP CHAC1 PTGER2 BPGM VPS28 PODXL TUBB3 MMP10 PRPF19 CDC20 HSPA6 MCAM DEFB1 SPRR1B CYC1 SERPINB3 HIC2 RFC5 ATP8B1
CPSF1 CXXC1 LY75 MYBL1 SIX2 HELLS KRT14 ARRB2 GIMAP6 PAEP SERPINB2 PCNA ASXL1 LAPTM4B RRS1 PEA15 CEACAM8 DHRS11 KHDRBS3 WT1 KLF6 ISG20L2 TCTA GAB2 TNFSF10
VEZF1 TUBB2A JMJD6 FCGR3B RNF167 E2F8 CX3CR1 POU2AF1 CXCL1 GPAA1 MICB TRIM29 DUSP7 MAGEA12 SNCAIP ACTL6A MRPS2 KRT17 RBM38 GBP1

Down-regulated or lower (244):
ABAT, ABCC1, ABCC3, ABHD4, ABLIM1, ACAT2, ACOX2, AGR2, AHCYL1, AK4, AKR1C2, AKR1C3, ALDH1A1, ALDH3A2, ANK2, AOC1, AOX1, AP2B1, APLP2, ARG2, ARL6IP5, ARMCX1, ASNS, ASS1, ATP1A2,
ATP2B1, AZGP1, BASP1, BECN1, BEX1, BZW2, C2CD2, CACNA2D2, CADPS2, CAMK2B, CAP2, CAPG, CCL19, CDKN1A, CELF2, CELSR1, CEMIP, CEPT1, CFI, CHMP4A, CHN2, CILP, CLIC4, COL5A2, COL6A3,
COLEC12, COPS7A, COX7A1, CREBL2, CRYBG1, CSDE1, CTH, CTSB, CTSH, CTSK, CTSZ, CUX2, CXCL14, CYB5A, CYP1B1, CYTL1, DCN, DCXR, DDIT4, DENND5A, DES, DHCR24, DKK3, DLC1, DNAJA3,
DRAM1, DYRK4, EDEM1, EIF4G3, EIF5A, EMP2, EMP3, ENPP1, ETV5, F3, FADS1, FAM114A1, FBLN1, FBN2, FGG, FHL1, FKBP5, FLRT3, FMO5, FTH1, FUT8, GATM, GBE1, GGT1, GGTLC1,
GJA1, GLRX, GLUL, GPRC5A, GPX3, GSTM3, GSTO1, HBB, HDDC2, HK2, HLF, HMGCS1, HMOX1, HSD17B6, HSPA2, IDH1, IFI6, IFITM3, IFT57, IGFBP6, IGSF1, IL6ST, IRF9, IRS1, ITGBL1,
ITPR3, KCND3, KRCC1, LGALS1, LGALS8, LMO3, LOX, LPXN, LSM5, LYST, MALL, MAOA, MARCO, MCCC2, MET, MLPH, MME, MN1, MOXD1, MREG, MSRB2, MT1E, MT1F, MT1M, MTUS1,
MYBPC1, NAV2, NDNF, NEBL, NEDD9, NME4, NPY, NQO1, NQO2, NT5E, NUPR1, OLFM1, OSBPL10, OSMR, P3H2, PAPSS2, PCDH9, PCK2, PCP4, PDGFC, PEG10, PLA2G2A, PLAT, PLEKHA5, PLLP,
PON3, PPP1R3C, PPP3CA, PRAME, PREPL, PRSS8, PSD3, PTGDS, RGL1, RGS10, RHOBTB3, RIDA, ROBO1, RPS27L, SCD, SCNN1A, SCUBE2, SEMA3C, SERPINA1, SERPINA3, SERPINF1, SFTPA2, SFTPD, SH3BGR, SH3BGRL,
SHMT2, SIL1, SLC16A1, SLC16A4, SLC16A6, SLC1A1, SLC22A3, SLC39A14, SLC39A8, SLC4A4, SLC7A11, SLC7A8, SLCO4A1, SMYD3, SORD, SPOCK1, SPTBN1, SRC, SRPX, STK39, TBC1D9, TESC, TFPI, TGFBI, TGFBR2,
THBS4, THNSL2, TIMM9, TIMP3, TNNC1, TNNT1, TNS3, TPD52L1, TSC22D3, TSPAN13, TSPAN7, TSPYL5, TTN, TXN, UGDH, UQCRQ, VDAC1, VIM, WIF1
